Gene list: Regorafenib_NCI-H2122
Species: Homo sapiens
Database: Harmonizome dataset Tahoe Therapeutics Tahoe 100M Perturbation Atlas
Description: Regorafenib perturbation in NCI-H2122 cell line (Tahoe Therapeutics)
Set type: drug perturbation
Association: gene-drug perturbation associations by differential expression of gene following drug perturbation
Measurement: gene expression by RNA-seq

Increased expression (100):
NDRG1, ERO1A, GBE1, PDE4D, MAP4K4, ELL2, ERRFI1, FNDC3B, B4GALT5, DSCAM, FN1, FAM13A, HOOK2, PLOD2, KDM6A, NR3C1, TSC22D2, P4HB, OGA, VEGFA, ESYT2, ITGA5, HIVEP2, RYBP, NAMPT,
PLEKHA1, FNDC3A, H2AC6, MATR3, ELOF1, CD109, BHLHE40, SDC4, MIMS1, KANSL1, TFG, GRB10, ETS2, STC1, PUM2, ZMYND8, GALNT2, KMT2E, DYRK1A, GNPDA1, ZNF292, IL1A, RBPJ, SETD5, UBE2D3,
PFKFB4, CNOT8, ITPRID2, BIRC6, EFNA5, IMMP2L, ITGB1, SND1, CTNNA1, SLMAP, RORA, PHF3, SPAG9, MCL1, RSAD2, SEC24D, SSBP2, RBBP6, SEC63, RPS6KA3, NCKAP1, WDFY3, MKLN1, FOXJ3, PDIA6,
MTUS1, PACSIN2, LOC102724023, NALF1, SEC31A, COPA, SLC2A1, CTNNB1, RICTOR, PLCB1, KDM3A, HLA-A, SLC5A3, FLNB, SET, CYTH1, MBNL2, GRAMD2B, ERC2, FNIP1, ZNF207, FYN, TRA2A, FAM162A, CXCL8

Decreased expression (100):
MYO1E, LMO7, HSP90AA1, LAMC2, SAMD4A, CEMIP, EXT1, IGF1R, SMOC1, LAMB3, BACE2, SVIL, VCL, CMIP, ITGA2, CD55, RAB11FIP1, BMAL2, SEMA3C, RBM47, TXNRD1, PLAUR, TPT1, LIMCH1, MAST4,
INPP4B, TAX1BP1, CATSPERB, EZR, SPDYA, SSH2, KTN1, ANXA2, ADAMTS6, ATOSA, PATJ, SGMS2, KRT17, ACTG1, SQSTM1, LDHA, VIM, CRIM1, SMYD3, TJP1, INTS6, OSBPL3, WASL, SLC24A3, SYNE2,
TANC2, KIF13B, RESF1, AK1, EGFR, SLC7A2, HNRNPU, SETX, ETV6, MRPS6, ADAM10, ANTXR2, ARHGAP21, MUC16, IGFBP3, GLUL, SLC20A2, CAMTA1, RAB10, PARD6B, STEAP4, AKAP13, RPRD2, FTL, NLGN1,
FBXO34, RAI14, ZFAND6, JUP, TMSB10, DLG1, FOXO3, GLCCI1, TPM4, MGAT5, ANKRD36C, ATP2C2, AKAP9, GPBP1L1, ANKRD17, EGR1, ARIH1, AHNAK, MAP2K1, TUFT1, DCAF7, BRIP1, GAPDH, GOLGB1, NCOR2
